Gene set: GSE166169_2_v_3_elp3_mouse
Species: Mus musculus (genes given as human orthologs)
Database: Harmonizome dataset RummaGEO Gene Perturbation Signatures
Description: bmdm wt il4 untreated bone marrow derived macrophages strain c57bl/6 vs bmdm elp3 ko il4 treated bone marrow derived macrophages strain c57bl/6 (RummaGEO, )
Study: GSE166169
Link: https://rummageo.com/term-search?q=GSE166169
Set type: gene perturbation
Association: gene-gene perturbation associations by differential expression of genes across RNA-seq samples from NCBI GEO
Measurement: gene expression by RNA-seq

Increased expression (892):
AARS1, AATF, ABCD2, ABCF3, ABCG1, ABLIM1, ABTB1, ABTB2, ACOT9, ACSL1, ACSS1, ADAM8, ADAM9, ADAMTS6, ADAR, ADAT1, ADGRE1, ADGRG7, ADIPOQ, ADO, ADORA2B, AEBP2, AEN, AFF1, AFG2B,
AHCYL2, AHR, AHSA1, AIFM2, AJUBA, AK2, AK4, AKAP1, AKAP13, ALDH18A1, ALDH1B1, ANAPC5, ANG, ANGPTL2, ANTXR1, ANXA4, AOPEP, AP2A2, AP2M1, APBB1IP, APEX1, APOD, APPL1, AQP9, AQR,
ARAP2, ARG2, ARHGAP12, ARHGAP28, ARID4A, ARID5A, ARL11, ARL14EP, ARL4C, ARMC7, ARRDC4, ARVCF, ASB13, ASNS, ASPH, ATF3, ATF4, ATF5, ATG16L1, ATL2, ATP2B1, ATP5MG, ATP6V0A1, ATRIP, AUH,
AZIN2, B2M, B3GALT4, B3GNT7, BAIAP2, BATF2, BATF3, BAZ2B, BBX, BCAR3, BCCIP, BCL2, BCL2L11, BFAR, BICRA, BLOC1S6, BLTP3B, BMP2K, BOD1, BOP1, BORCS5, BRD2, BRWD1, BST2, BTBD3,
BUB3, C10orf143, C11orf58, C18orf54, C19orf12, C3AR1, C3orf38, C6orf141, CA13, CABLES1, CACNA1A, CALCRL, CALHM6, CAMK2D, CARS1, CASP6, CAST, CBLB, CBX4, CCDC136, CCDC174, CCDC86, CCL2, CCL5, CCNYL1,
CCR3, CD151, CD244, CD274, CD300LB, CD36, CD40, CD44, CD47, CD5L, CD72, CD86, CDC42EP2, CDC42EP4, CDC42SE2, CDK5RAP1, CDKN1A, CEACAM19, CEBPZ, CEP170, CERS2, CFB, CH25H, CHAC1, CHD7,
CHIC2, CHRND, CHST7, CISD2, CISH, CLCN1, CLCN3, CLCN5, CLDN11, CLEC7A, CLIC4, CLINT1, CLIP2, CLN5, CMPK2, CMTR1, CNMD, CNN1, CNP, COBLL1, COIL, COL18A1, COPA, COX6A2, CP,
CRLF3, CSF3R, CSK, CSRNP1, CTDP1, CTSC, CTSS, CWC22, CXCL16, CYSLTR2, CYSTM1, CYTIP, DAB2, DAPP1, DAXX, DBR1, DCK, DCPS, DDHD1, DDIT3, DDX18, DDX21, DDX24, DEDD, DHRS3,
DHRS9, DHX58, DNAJA3, DNAJC1, DNAJC19, DNAJC4, DNTTIP2, DOCK10, DPH5, DSE, DTWD1, DTX3L, DUS4L, DUSP4, E2F5, EDN1, EDNRB, EEF2K, EFNB1, EGR2, EHD4, EIF2AK2, EIF2B2, EIF4EBP1, EIF6,
ELF1, ELL2, ELOA, EMC4, EMC7, EMG1, ENPP2, ENSA, ENTHD1, EPRS1, EPS8, EPS8L1, EPSTI1, ERN1, ETS1, ETS2, ETV3, EVI2A, EXO5, EYA1, FAM131B, FAM168B, FAM20B, FAM53B, FBXO33,
FBXO4, FBXO7, FCGR1A, FCHSD2, FEZ2, FFAR2, FGFR1OP2, FGGY, FGL2, FILIP1L, FLT1, FMNL2, FNBP1L, FNDC3A, FOLR2, FOSL2, FOXJ3, FRMD4B, FRMD6, FXYD1, FYN, FZD4, G0S2, GAB2, GABPB1,
GAR1, GARS1, GATA3, GATAD2A, GATC, GATM, GCC1, GCH1, GCK, GDA, GDF3, GGNBP2, GGT5, GLIPR1, GLRX, GNAI1, GNL3, GORASP2, GPC1, GPR155, GPR160, GPR183, GPR65, GPRC5C, GPX1,
GRAP2, GSTO1, GTPBP4, H1-2, H3-3B, H3C13, HAPLN1, HBEGF, HCAR2, HDC, HDIP1, HEATR1, HERC6, HFE, HHIPL2, HILPDA, HIVEP1, HIVEP2, HLX, HMGA2, HMGN3, HNRNPC, HNRNPLL, HS2ST1, HSD17B10,
HSPA9, HSPH1, HTATIP2, HTR1B, HTR2A, HTR2B, IARS1, IDUA, IER3, IFI35, IFIH1, IFIT2, IFNAR2, IFNGR2, IFRD1, IGF2BP1, IGSF3, IKZF1, IL10, IL10RA, IL10RB, IL1R1, IL1RAP, IL21R, IL4R,
IL6ST, ILK, IMPDH1, INIP, INPP5B, INSIG2, INSL6, INTS9, IRF1, IRF2, IRF2BP2, IRF4, IRF7, IRF9, ISG15, ISG20, ISG20L2, ISM1, ISY1, ITGA9, ITPK1, ITSN2, JAK2, JAML, JARID2,
JDP2, JMJD1C, JUN, KARS1, KAT14, KAZN, KCNK6, KDM6B, KIF21A, KLF13, KLF4, KLF7, KLHL18, KLHL33, KMO, KPNA4, L1CAM, LACC1, LCP2, LETM1, LFNG, LGALS3BP, LGALS9, LHX2, LLPH,
LMNA, LMO4, LMOD3, LNX2, LPCAT1, LPXN, LRMDA, LRRFIP1, LSM7, LUC7L3, LY6E, LY9, MAFB, MAML1, MAN1A1, MAP3K12, MAP3K14, MAP3K8, MAPKAPK3, MARS1, MATR3, MB21D2, MBD2, MCOLN2, MECP2,
MED13L, MED15, MED23, MEFV, METRNL, METTL13, MGAM, MGAT1, MINK1, MITD1, MKRN1, MLKL, MLLT6, MMP13, MOB3B, MOB3C, MOV10, MPG, MRC1, MRM3, MRPL15, MRPL57, MRPS25, MRTFA, MS4A4A,
MS4A7, MSN, MSRA, MTHFD2, MTHFR, MTMR10, MTSS1, MTUS1, MX1, MYC, MYORG, N4BP1, NAA25, NABP1, NADK, NAMPT, NAPEPLD, NARS1, NARS2, NBN, NCKAP1, NCOA3, NDNF, NDRG1, NDUFA12,
NECAP1, NEURL3, NF2, NFIL3, NFKB1, NGDN, NIBAN1, NIP7, NKD2, NLRC5, NMI, NOL10, NOL9, NOTCH3, NPY, NRBF2, NRDC, NRF1, NRG1, NSMAF, NSUN2, NSUN5, NT5C3A, NUAK2, NUB1,
NUFIP1, NUP62, NUPR1, OAS3, OCIAD1, OGFR, OIT3, OLFM1, OSBPL9, OSGEP, OSGIN2, OTULIN, P2RY1, P2RY14, P2RY2, P2RY6, P4HA1, PADI4, PAK1IP1, PAM16, PAN3, PAPOLG, PAQR3, PARP10, PARP11,
PARP12, PARP14, PARP9, PATJ, PATL1, PCDH7, PDCD1LG2, PDE12, PDE1A, PDGFA, PDIA4, PDLIM5, PECAM1, PES1, PEX26, PEX3, PFDN4, PFKP, PGAP2, PGF, PGM1, PHGDH, PHLDA3, PHYH, PICALM,
PIK3AP1, PIM1, PIM3, PINK1, PIP4P1, PLA2G12A, PLA2G15, PLA2G4D, PLAC8, PLEK, PLEKHA3, PLEKHF1, PLEKHG1, PLEKHO2, PLIN2, PLPP5, PLTP, PLXND1, PNP, PNPT1, POLK, POLR3E, POU3F1, PPAN, PPARG,
PPARGC1B, PPFIBP1, PPM1K, PPP1R13B, PPP1R18, PPP1R21, PPP1R3E, PPP2R3A, PPP4R1, PRDM1, PREP, PRKD3, PRNP, PRPF38A, PRPS1, PRR15, PRRG2, PSMA2, PSMA3, PSMB10, PSMB4, PSMB5, PSMB8, PSMB9, PSME1,
PSME3IP1, PSPC1, PSPH, PTGDR2, PTGER2, PTGIR, PTPN2, PTPN5, PTPRE, PTTG1, PWP2, PXDC1, QTRT2, RAB15, RAB19, RAB39A, RABAC1, RAE1, RAI14, RALGDS, RARA, RARS1, RASGRP1, RASSF1, RBBP8,
RBM12, RBM22, RBPJ, RBSN, RCL1, REL, RESF1, RGL1, RHBDF2, RHOH, RHOQ, RIC1, RIGI, RIMS2, RIOK3, RIOX2, RIPK2, RMDN3, RNASE6, RNF114, RNF144B, RNF146, RNF180, RNF187, RNF19B,
RNF217, RNF34, RNF4, RNF6, RPL7L1, RPRM, RPS13, RPS6KC1, RPS7, RRAS2, RRP8, RRS1, RSAD2, RSL24D1, RTP4, RUFY3, RUMY1, S100A9, SACK1F, SACM1L, SAMD9L, SAMHD1, SAP30BP, SARS1, SAV1,
SCAF8, SCIMP, SCN3A, SCO2, SDC3, SDC4, SECISBP2L, SELENOW, SELL, SEMA7A, SERTAD3, SESN2, SESTD1, SETDB2, SF3B4, SFT2D2, SGCG, SH2B2, SH2D6, SHB, SHISA5, SIGLEC1, SINHCAF, SKI, SLAMF1,
SLAMF9, SLC11A2, SLC12A7, SLC1A4, SLC22A5, SLC25A20, SLC26A6, SLC29A2, SLC30A4, SLC31A2, SLC37A2, SLC37A4, SLC39A6, SLC3A2, SLC7A1, SLC7A2, SLC7A5, SMAD1, SMAD2, SMAP2, SMARCD2, SMC1A, SMG5, SMU1, SNN,
SNX16, SNX2, SNX8, SNX9, SOAT2, SOCS1, SOCS2, SOCS5, SP100, SPSB1, SQSTM1, SRF, SRGN, SRPK1, SRSF9, ST6GAL1, ST7, ST8SIA1, STAM2, STAMBP, STAMBPL1, STAP1, STARD13, STAT1, STAT2,
STAT5A, STAU1, STK38L, STX3, STXBP3, SWAP70, SYS1, TAF15, TAF4B, TAP1, TAPBP, TARBP2, TARM1, TARS1, TASL, TASOR2, TBC1D1, TBC1D16, TBC1D2B, TCF7L2, TCOF1, TDRD7, TENT4A, TENT5A, TES,
TEX2, TFEC, THEMIS2, THUMPD1, TIAM1, TIMM29, TINAGL1, TLE4, TLK2, TLR8, TM2D2, TMA16, TMBIM1, TMCC2, TMEM116, TMEM144, TMEM209, TMEM219, TMEM243, TMEM26, TMEM267, TMEM51, TNFAIP1, TNFAIP8, TNFSF10,
TNIP3, TOB1, TOR1AIP1, TOR3A, TOX4, TP53RK, TPD52L2, TPST1, TRAF5, TRAFD1, TREX1, TRIAP1, TRIB1, TRIB3, TRIM14, TRIM25, TSC22D3, TSLIG3B, TSPAN31, TSPO, TSPYL1, TSPYL4, TSR1, TUSC1, TXNDC12,
TXNIP, U2AF1, UBE2E2, UBE2J2, UBE2L6, UBE2Q2, UGCG, UNC5A, USP18, USP25, USP39, UST, UTP14A, VEGFC, VENTX, VHL, VMA22, VMP1, WDFY1, WDFY2, WDR43, WDR46, WDR73, WDR74, WDR77,
WDR86, WDR91, WIPF1, XAB2, XAF1, XBP1, XDH, YARS1, ZBTB21, ZBTB5, ZC3H12A, ZC3H12C, ZC3HAV1, ZCCHC2, ZFP36, ZFP36L1, ZFP69, ZHX2, ZHX3, ZNF146, ZNF18, ZNF217, ZNF221, ZNF263, ZNF277,
ZNF282, ZNF317, ZNF319, ZNF362, ZNF511, ZNF513, ZNF608, ZNF609, ZNF622, ZNF623, ZNF689, ZNF703, ZNF740, ZNF786, ZNFX1, ZUP1, ZYX

Decreased expression (1265):
ABCA2, ABCC4, ABHD15, ABI2, ABR, ACAD11, ACAP3, ACBD5, ACOD1, ACOT7, ACOX3, ACP3, ACP5, ACSL3, ACTA2, ACTR3B, ADAM19, ADAMTS1, ADCY2, ADCY7, ADD3, ADGB, ADGRL1, ADI1, ADIPOR1,
ADRA1D, ADRB2, ADSS1, AFDN, AGAP1, AGFG2, AGGF1, AGO4, AHDC1, AHI1, AIG1, AKAP3, AKIP1, ALAS1, ALDH6A1, ALDH9A1, ALDOC, ALOX5, ALOX5AP, ALYREF, AMPD3, ANK2, ANKRD66, ANLN, ANXA1,
APBA1, APLP1, APOC2, APOE, ARFGAP3, ARHGAP1, ARHGAP11A, ARHGAP19, ARHGAP23, ARHGAP24, ARHGAP25, ARHGEF10L, ARHGEF18, ARHGEF2, ARHGEF39, ARHGEF40, ARHGEF6, ARHGEF7, ARID3A, ARPIN, ARRB1, AS3MT, ASAP2, ASDURF, ASF1B,
ASPM, ASPNAT, ASRGL1, ASS1, ATAD2, ATAD5, ATOSA, ATP1A3, ATP1B3, ATP2A3, ATP6V0B, ATP8B2, ATRNL1, AUNIP, AURKA, AURKB, B3GALNT1, B3GNT8, B4GALT6, BACE1, BAMBI, BARD1, BCL2L1, BCL7A, BCL9L,
BEND4, BEND6, BEST1, BFSP1, BICD2, BID, BIRC5, BLMH, BLVRA, BLVRB, BMAL1, BMF, BMX, BORA, BRCA1, BRCA2, BRI3BP, BTD, BTG1, BUB1, BUB1B, C1QB, C1QTNF6, C3orf70, C5AR1,
CABCOCO1, CACNA1D, CAMK1, CAMK2G, CAPN5, CAPN8, CARD19, CASP7, CASP9, CASTOR2, CBFA2T3, CBFB, CBX2, CBX5, CBX6, CCBE1, CCDC15, CCDC91, CCNA2, CCNB1, CCNB1IP1, CCNB2, CCNE1, CCNE2, CCNF,
CCR1, CCSAP, CD180, CD1D, CD200, CD22, CD276, CD302, CD320, CD33, CD9, CD93, CDC14B, CDC20, CDC25A, CDC25B, CDC42BPA, CDC45, CDC6, CDC7, CDCA2, CDCA3, CDCA5, CDCA7, CDCA7L,
CDCA8, CDK1, CDK18, CDKL2, CDKN1C, CDKN2C, CDKN2D, CEBPA, CENPA, CENPE, CENPF, CENPI, CENPK, CENPL, CENPN, CENPQ, CENPS, CENPU, CEP43, CEP44, CEP55, CEP70, CEP83, CEP85, CERK,
CFAP418, CFH, CGNL1, CHAF1A, CHAF1B, CHEK1, CHN2, CHPF2, CHST11, CHST12, CHST3, CIB2, CIITA, CILK1, CIP2A, CIPC, CIT, CKAP2, CKAP2L, CKS1B, CKS2, CLASP2, CLEC4D, CLMP, CLN8,
CLSPN, CMAS, CMKLR1, CNDP1, CNNM3, CNTLN, COL15A1, COL16A1, COLEC12, COLGALT1, COPZ2, COQ10A, COQ8A, CORO1C, CPAP, CPEB1, CPEB3, CPNE8, CRAT, CSNK1E, CTDSPL, CTNNB1, CTNNBIP1, CTPS2, CTSD,
CTSK, CUL7, CX3CR1, CXCR4, CYB5B, CYP51A1, CYTH3, DAGLA, DAGLB, DAPK1, DBF4, DCAF12, DCSTAMP, DDHD2, DDI2, DENND2A, DENND2C, DENND3, DEPDC1, DEPDC5, DEPTOR, DGKZ, DHCR24, DHCR7, DHFR,
DIAPH3, DIO2, DIP2A, DISC1, DLG3, DLGAP5, DMPK, DMXL2, DNA2, DNAAF9, DNAJA4, DNAJB14, DNAJB4, DNAJC9, DNALI1, DNMT1, DNMT3A, DNMT3L, DOCK1, DPYSL2, DRAM1, DSN1, DST, DTL, DTX4,
DUSP1, DUSP18, DUSP19, DUSP6, DUSP9, DYNC2I1, E2F1, E2F2, E2F3, E2F6, E2F7, E2F8, EBF4, EBPL, ECE1, ECHDC1, ECHS1, ECT2, EDEM2, EEIG1, EFCAB11, EFR3B, EHD1, EHHADH, EIF2AK4,
EIF4B, EIF4G3, ELK3, ELOVL7, EMILIN2, EML4, EMP2, ENC1, ENO2, ENTPD1, ENTPD7, EOGT, EPB41L3, EPM2A, EQTN, ERCC6, ERCC6L, ESCO2, ESPL1, ESR1, ETV4, ETV5, EVI2B, EXO1, EXOC3,
EXTL3, EYA3, F13A1, F7, FABP4, FABP5, FABP7, FADS1, FADS2, FADS3, FAM111A, FAM114A1, FAM117B, FAM120B, FAM171A1, FAM177A1, FAM219A, FAM3C, FAM53C, FAM78B, FANCA, FANCD2, FANCI, FANCM, FARSB,
FASN, FBH1, FBLN5, FBXL20, FBXO42, FBXO5, FCHO1, FCRL2, FDFT1, FDPS, FEN1, FGD3, FGR, FHOD1, FIGNL1, FKBP15, FKBP5, FLI1, FMO5, FNBP1, FNIP2, FOS, FOXM1, FOXO3, FOXRED2,
FRAT1, FRAT2, FRY, FUCA2, FUOM, FUT7, FYTTD1, FZD1, G6PD, GAB3, GABBR2, GABPB2, GALE, GALNS, GALNT11, GALNT4, GALNT9, GANC, GARNL3, GAS2L3, GAS6, GAS7, GCLC, GCLM, GCNT1,
GEN1, GFOD1, GGTA1, GINS1, GINS2, GIT2, GLT8D1, GMFG, GMNN, GMPR, GNPAT, GNPDA1, GNPTAB, GNS, GOLIM4, GOLM1, GOSR1, GPCPD1, GPD2, GPNMB, GPR132, GPR137B, GPR162, GPR34, GPR68,
GPR84, GPRASP3, GPSM2, GPX3, GRAMD1B, GRAMD4, GRB2, GREP1, GRK3, GRK5, GSAP, GSR, GTSE1, GZF1, H2AX, H6PD, HACL1, HAL, HASPIN, HAUS8, HDAC6, HDAC7, HELB, HELLS, HGSNAT,
HJURP, HLA-DMA, HLA-DMB, HLA-DQA1, HMGB2, HMGCL, HMGCR, HMGCS1, HMGN1, HMGN2, HMMR, HMOX1, HP, HPGD, HPSE, HS1BP3, HS6ST1, HSD17B7, HSD3B7, HSP90B1, HTRA2, HTRA4, HVCN1, ICA1, ICAM1,
ICOSLG, ID2, IDH1, IDI1, IFI30, IGFBP4, IL11RA, IL12RB2, IL17RA, IL1RN, IMPA2, INAFM1, INCENP, INF2, INPP1, INPP4A, INPP5D, INPP5F, INPPL1, INSIG1, IPO13, IPO9, IQCE, IQGAP2, IQGAP3,
IQSEC1, IRAK2, IRAK3, ITGA6, ITGAM, ITGAX, ITGB5, ITPKB, IVD, IVNS1ABP, IZUMO1, JADE2, JAG1, JAZF1, JUP, KANK2, KATNAL1, KCNJ10, KCNJ2, KCTD12, KCTD9, KDM2B, KIAA0408, KIAA0513, KIAA0930,
KIAA1671, KIF11, KIF14, KIF15, KIF18A, KIF18B, KIF20A, KIF20B, KIF21B, KIF22, KIF23, KIF2A, KIF2C, KIF3A, KIF3B, KIF3C, KIF4A, KIRREL1, KLHDC10, KLHL23, KLHL6, KLHL9, KNL1, KNSTRN, KNTC1,
KPNA2, KSR1, LAMA3, LAMC1, LARGE1, LAT2, LAYN, LBX2, LDHB, LDLR, LDLRAD4, LDLRAP1, LGALS1, LGR5, LHFPL2, LIG1, LIN54, LIN9, LIX1L, LMAN2L, LMLN, LMNB1, LMNB2, LMTK1, LONRF3,
LOXL3, LPAR2, LPAR6, LPCAT2, LPGAT1, LPIN1, LPIN2, LRATD2, LRP4, LRP8, LRPAP1, LRR1, LRRC20, LRRC27, LRRC75A, LSP1, LSS, LTA4H, LTBP3, LY75, LYNX1, LYZL4, MACO1, MAD2L1, MADD,
MAF, MAGED1, MAGED2, MAGEE1, MAK, MALT1, MAMDC2, MAN1C1, MAN2A2, MANSC1, MAOA, MAP2K3, MAP3K1, MAP3K20, MAP3K9, MAP4K1, MAP6, MAP7, MAPK3, MARCHF1, MARCKSL1, MARCO, MARVELD1, MASTL, MBOAT1,
MBOAT7, MBP, MCEMP1, MCM10, MCM2, MCM3, MCM4, MCM5, MCM7, MCMBP, MCOLN3, MCPH1, MDH1, ME1, MEF2A, MEF2C, MELK, MERTK, MEX3B, MFGE8, MFSD6, MGLL, MGST1, MGST3, MICAL1,
MICAL2, MICAL3, MICALL2, MID1IP1, MIGA1, MIGA2, MINDY1, MIP, MIS18A, MIS18BP1, MKI67, MLEC, MMD, MMP14, MMP19, MMP8, MMS22L, MNS1, MPC1, MPZL1, MR1, MRAS, MRE11, MRGPRE, MRPS6,
MSH6, MSMO1, MSR1, MSRB1, MTCL2, MTFR2, MTMR12, MVB12B, MVD, MXD4, MYADM, MYBL1, MYBL2, MYCBP2, MYLIP, MYO10, MYO1F, MYO7A, N4BP3, NAA20, NACC2, NANOS1, NASP, NATD1, NBR1,
NCAPD2, NCAPD3, NCAPG, NCAPG2, NCAPH, NCF1, NCK2, NCOA4, NCOA7, NDC80, NDRG2, NDST1, NDUFAF7, NDUFS5, NEDD4, NEIL3, NEK2, NEMP1, NEMP2, NET1, NEURL1B, NFAM1, NFATC2, NFATC2IP, NFE2L2,
NFKBIE, NFKBIZ, NFYA, NHSL3, NID1, NINJ1, NKIRAS2, NLN, NLRC3, NLRP1, NLRP3, NOL4L, NOTCH1, NPAS2, NPDC1, NPTXR, NR1H3, NRCAM, NRM, NRP1, NSD2, NSL1, NT5DC2, NT5DC3, NUF2,
NUMB, NUP107, NUSAP1, NWD2, NXNL2, OFD1, OIP5, OLFML3, OPN3, OTUD1, P2RY13, P3H3, PAFAH2, PALB2, PALD1, PALM, PANX1, PAPSS2, PAQR7, PARP16, PARP8, PARPBP, PARVB, PAXIP1, PBK,
PBX3, PBXIP1, PCCB, PCDHGA11, PCDHGC3, PCLAF, PCNA, PCP4L1, PCYT1B, PDGFB, PDIA6, PDK1, PDPN, PEDS1, PELI2, PENK, PF4, PFKFB3, PGAM1, PGAP1, PGD, PHACTR4, PHC1, PHF19, PHF8,
PHLDA1, PI4KA, PIANP, PIEZO1, PIF1, PIK3CB, PIK3CG, PIK3R5, PIMREG, PIR, PITPNA, PKD2, PKDCC, PKN3, PLA2G7, PLAU, PLAUR, PLBD1, PLCB2, PLCD1, PLCL2, PLD1, PLD3, PLEKHA7, PLEKHH2,
PLEKHM2, PLEKHM3, PLK1, PLK4, PLOD2, PLPP1, PLS3, PLXDC1, PLXDC2, PMAIP1, PMP22, POC1A, POFUT3, POLD4, POLE, POLQ, POMK, POT1, POU2F2, POU6F1, PPARD, PPIC, PPP1R12B, PPP1R13L, PRAG1,
PRC1, PRDX1, PRDX5, PRIM1, PRIM2, PRIMPOL, PRKAR2B, PROCR, PROKR1, PROS1, PRR11, PRUNE1, PRUNE2, PRXL2A, PSMC3IP, PSTPIP2, PTAFR, PTER, PTGFRN, PTGR1, PTPN12, PTPN7, PVRIG, PWWP2A, PWWP2B,
PXYLP1, PYGL, PYGO2, PYROXD2, QPCT, R3HDM1, RAB27A, RAB2B, RAB31, RAB32, RAB34, RAB3D, RAB3GAP2, RAB3IP, RAB40C, RAB43, RAB4A, RAB5B, RAB6B, RAB7B, RACGAP1, RAD18, RAD51, RAD51AP1, RAD54B,
RAD54L, RADX, RAF1, RALGPS2, RAMP1, RAP2A, RAPGEF3, RAPGEF4, RAPSN, RASD2, RASGRP3, RASSF2, RASSF3, RASSF4, RASSF5, RBL1, RCAN1, RCAN3, RCBTB2, RCOR1, RCVRN, RERE, RFC2, RFC5, RFTN1,
RFXAP, RGS12, RGS2, RHOD, RIC3, RILPL1, RILPL2, RIN2, RMND5B, RNASE4, RNASEL, RNF128, RNF149, RNF150, RNF5, ROPN1L, RPA2, RPGRIP1L, RPL22L1, RPL3, RPRD1A, RPS6KA5, RPS8, RRAGA, RRM1,
RRM2, RSU1, RTEL1, RTL5, RTL9, RTTN, RUBCN, RUSC2, RXRA, S100A13, S1PR1, SACK1A, SACK1D, SAE1, SAPCD2, SBK1, SC5D, SCARB1, SCLT1, SCML4, SCN1B, SCN2B, SDC1, SEC14L1, SEC22C,
SEL1L3, SELENOP, SEMA4A, SEMA4D, SEMA4F, SENP2, SENP7, SEPHS2, SEPTIN6, SERINC5, SESN1, SETD7, SGK1, SGMS2, SGO1, SGO2, SGSH, SH2D3C, SH3GL1, SHC2, SHCBP1, SHROOM4, SHTN1, SIDT2, SIGIRR,
SIPA1L2, SIRAL1, SKA2, SKA3, SKOR1, SLAMF8, SLC10A3, SLC11A1, SLC16A9, SLC17A8, SLC18B1, SLC22A4, SLC23A2, SLC25A11, SLC25A23, SLC25A42, SLC26A11, SLC29A1, SLC29A3, SLC2A13, SLC36A4, SLC39A2, SLC39A4, SLC40A1, SLC43A2,
SLC43A3, SLC44A1, SLC45A4, SLC46A3, SLC48A1, SLC4A5, SLC5A3, SLC6A8, SLC7A7, SLC8B1, SLC9A5, SLCO4A1, SLK, SLPI, SMAD6, SMAD7, SMC2, SMIM17, SNAP47, SNCAIP, SNPH, SNRNP25, SNX18, SNX27, SNX30,
SNX7, SOCS6, SOCS7, SORBS3, SORT1, SOWAHC, SPAG5, SPATA13, SPC25, SPDL1, SPINT1, SPP1, SPRED2, SPRY2, SPTSSA, SQLE, SREBF2, SRGAP3, SRXN1, SSH2, SSX2IP, ST3GAL2, ST3GAL3, ST3GAL5, ST6GALNAC6,
STAC2, STARD4, STARD8, STC1, STIL, STK10, STK17B, STK32C, STMN1, STMP1, STON1, STX17, STX2, SUB1, SUOX, SUV39H1, SV2A, SVIL, SVIP, SYCP2, SYNJ2, SYNPO, TACC3, TADA1, TAL1,
TAL2, TAOK3, TARS3, TATDN2, TBC1D19, TBC1D2, TBC1D23, TCAF1, TCEANC2, TCF19, TCP1, TCP11L2, TDRD6, TECPR1, TEDC1, TEF, TFDP1, TFDP2, TFEB, TGFBI, TGIF1, THBD, THBS1, THRA, TICRR,
TIFA, TIMELESS, TIMP2, TIPIN, TK1, TLE3, TLR2, TM6SF1, TM7SF2, TM9SF1, TMC8, TMCC1, TMCC3, TMEFF1, TMEM106C, TMEM119, TMEM131L, TMEM154, TMEM165, TMEM171, TMEM176A, TMEM218, TMEM38B, TMEM50B, TMPO,
TNF, TNFAIP2, TNFRSF11A, TNFRSF21, TNFSF4, TNFSF9, TNIP1, TNNI2, TNS1, TNS4, TONSL, TOP1, TOP2A, TOPBP1, TP53I13, TPCN1, TPX2, TRAF1, TRAF3IP3, TRAPPC1, TREM1, TRIM16, TRIM29, TRIM36, TRIM37,
TROAP, TSPAN12, TSPAN7, TST, TTK, TUBB2A, TUBB4B, TUBGCP4, TXN, TXNRD1, UBASH3B, UBE2C, UBE4B, UGDH, UHRF1, ULBP1, ULK2, UMAD1, UMPS, UNC119, UNC119B, UNG, UQCC5, VASH1, VASH2,
VAV2, VCP, VDAC2, VEGFA, VEZT, VIPR1, VOPP1, VPS29, VPS8, WASHC2C, WDHD1, WDPCP, WDR76, WIPI1, WSB1, WWC2, XTBD1, YKT6, YPEL4, YWHAH, ZBTB8A, ZCCHC24, ZDHHC14, ZDHHC18, ZDHHC9,
ZFAND4, ZFP36L2, ZFP41, ZGRF1, ZNF318, ZNF395, ZNF516, ZNRF1, ZNRF3, ZP1, ZRANB3, ZSCAN29, ZSWIM4, ZSWIM6, ZWILCH
